chlorambucil-4523
Homo sapiens, Enrichr library Old CMAP

Set type: genes differentially expressed after treatment with a drug or compound
Resource: http://www.broadinstitute.org/cmap/

Up-regulated or higher (100):
- EGFR (epidermal growth factor receptor)
- ZCCHC4 (zinc finger CCHC-type containing 4)
- HGF (hepatocyte growth factor)
- SLC16A4 (solute carrier family 16 member 4)
- STEAP4 (STEAP4 metalloreductase)
- LOXL3 (lysyl oxidase like 3)
- SNRPN (small nuclear ribonucleoprotein polypeptide N)
- ZFX (zinc finger protein X-linked)
- IGHM (immunoglobulin heavy constant mu)
- ARTN (artemin)
- SULF1 (sulfatase 1)
- PPP1R2C (PPP1R2 family member C)
- LEFTY2 (left-right determination factor 2)
- LOC729991
- IFNA14 (interferon alpha 14)
- UCP1 (uncoupling protein 1)
- TIMELESS (timeless circadian regulator)
- EVI2B (ecotropic viral integration site 2B)
- EIF4G2 (eukaryotic translation initiation factor 4 gamma 2)
- ABCA2 (ATP binding cassette subfamily A member 2)
- ADAP2 (ArfGAP with dual PH domains 2)
- ZNF415 (zinc finger protein 415)
- PCDH11X (protocadherin 11 X-linked)
- LOC100288640
- HTR7P1 (5-hydroxytryptamine receptor 7 pseudogene 1)
- KAZALD1 (Kazal type serine peptidase inhibitor domain 1)
- CNN1 (calponin 1)
- CD79B (CD79b molecule)
- MDM2 (MDM2 proto-oncogene)
- DCAF15 (DDB1 and CUL4 associated factor 15)
- CCDC102B (coiled-coil domain containing 102B)
- ERO1B (endoplasmic reticulum oxidoreductase 1 beta)
- SGCD (sarcoglycan delta)
- N4BP2L1 (NEDD4 binding protein 2 like 1)
- MYOZ3 (myozenin 3)
- FABP3 (fatty acid binding protein 3)
- MMRN2 (multimerin 2)
- OR1G1 (olfactory receptor family 1 subfamily G member 1)
- GK (glycerol kinase)
- SCN11A (sodium voltage-gated channel alpha subunit 11)
- OR7E47P (olfactory receptor family 7 subfamily E member 47 pseudogene)
- GLI2 (GLI family zinc finger 2)
- DLC1 (DLC1 Rho GTPase activating protein)
- TRPM1 (transient receptor potential cation channel subfamily M member 1)
- CENPO (centromere protein O)
- STRN (striatin)
- STATH (statherin)
- ZNF484 (zinc finger protein 484)
- BTRC (beta-transducin repeat containing E3 ubiquitin protein ligase)
- CWH43 (cell wall biogenesis 43 C-terminal homolog)
- DKK3 (dickkopf Wnt signaling pathway inhibitor 3)
- PDCD2 (programmed cell death 2)
- FRMD8 (FERM domain containing 8)
- SRP72 (signal recognition particle 72)
- TMBIM1 (transmembrane BAX inhibitor motif containing 1)
- KIR2DL3 (killer cell immunoglobulin like receptor, two Ig domains and long cytoplasmic tail 3)
- TEF (TEF transcription factor, PAR bZIP family member)
- CSTF3 (cleavage stimulation factor subunit 3)
- RFX2 (regulatory factor X2)
- COPG2IT1 (COPG2 imprinted transcript 1)
- YIF1B (Yip1 interacting factor homolog B, membrane trafficking protein)
- LOC92249
- TSPY1 (testis specific protein Y-linked 1)
- CXCR2 (C-X-C motif chemokine receptor 2)
- GNA15 (G protein subunit alpha 15)
- PRSS12 (serine protease 12)
- COL1A2 (collagen type I alpha 2 chain)
- FCN2 (ficolin 2)
- RB1 (RB transcriptional corepressor 1)
- STMN3 (stathmin 3)
- MON2 (MON2 regulator of endosome-to-Golgi trafficking)
- TBC1D30 (TBC1 domain family member 30)
- GRM4 (glutamate metabotropic receptor 4)
- CHRNA4 (cholinergic receptor nicotinic alpha 4 subunit)
- KLK7 (kallikrein related peptidase 7)
- FGF5 (fibroblast growth factor 5)
- SIGLEC6 (sialic acid binding Ig like lectin 6)
- NAALAD2 (N-acetylated alpha-linked acidic dipeptidase 2)
- LOC91316
- RND1 (Rho family GTPase 1)
- PHKG1 (phosphorylase kinase catalytic subunit gamma 1)
- ZEB1 (zinc finger E-box binding homeobox 1)
- PSMB1 (proteasome 20S subunit beta 1)
- HSPA1L (heat shock protein family A (Hsp70) member 1 like)
- DOCK3 (dedicator of cytokinesis 3)
- CISH (cytokine inducible SH2 containing protein)
- EGFL7 (EGF like domain multiple 7)
- ADAM23 (ADAM metallopeptidase domain 23)
- TCEAL2 (transcription elongation factor A like 2)
- CLCN7 (Cl-/H+ antiporter 7)
- HDAC11 (histone deacetylase 11)
- SCARB1 (scavenger receptor class B member 1)
- HNF1A (HNF1 homeobox A)
- GPM6B (glycoprotein M6B)
- PLK4 (polo like kinase 4)
- DOCK10 (dedicator of cytokinesis 10)
- GLE1 (GLE1 RNA export mediator)
- CCDC71 (coiled-coil domain containing 71)
- CD1C (CD1c molecule)
- LIMD2 (LIM domain containing 2)

Down-regulated or lower (100):
- ABCA3 (ATP binding cassette subfamily A member 3)
- ADCY6 (adenylate cyclase 6)
- ALKBH4 (alkB homolog 4, lysine demethylase)
- ANP32A-IT1 (ANP32A intronic transcript 1)
- ANXA2P1 (annexin A2 pseudogene 1)
- ARMC6 (armadillo repeat containing 6)
- AXIN1 (axin 1)
- BAHCC1 (BAH domain and coiled-coil containing 1)
- BDH1 (3-hydroxybutyrate dehydrogenase 1)
- CA5BP1 (carbonic anhydrase 5B pseudogene 1)
- CABYR (calcium binding tyrosine phosphorylation regulated)
- CAPN15 (calpain 15)
- CCT6B (chaperonin containing TCP1 subunit 6B)
- CD70 (CD70 molecule)
- CDH10 (cadherin 10)
- CDH3 (cadherin 3)
- CHAC1 (ChaC glutathione specific gamma-glutamylcyclotransferase 1)
- CHD8 (chromodomain helicase DNA binding protein 8)
- CORO1A (coronin 1A)
- CPNE7 (copine 7)
- CTC1 (CST telomere replication complex component 1)
- CTDSP1 (CTD small phosphatase 1)
- CUL9 (cullin 9)
- DBF4B (DBF4B-CDC7 kinase regulatory subunit)
- DGCR11 (DiGeorge syndrome critical region gene 11)
- DLL3 (delta like canonical Notch ligand 3)
- DRC4 (dynein regulatory complex subunit 4)
- ENTPD5 (ectonucleoside triphosphate diphosphohydrolase 5)
- FADS2 (fatty acid desaturase 2)
- FBRS (fibrosin)
- FBXW7 (F-box and WD repeat domain containing 7)
- GYS1 (glycogen synthase 1)
- H1-0 (H1.0 linker histone)
- H2BC17 (H2B clustered histone 17)
- H4C5 (H4 clustered histone 5)
- HDAC7 (histone deacetylase 7)
- HLA-J (major histocompatibility complex, class I, J (pseudogene))
- HOXA6 (homeobox A6)
- IFI35 (interferon induced protein 35)
- IQSEC2 (IQ motif and Sec7 domain ArfGEF 2)
- ITGB2 (integrin subunit beta 2)
- JUNB (JunB proto-oncogene, AP-1 transcription factor subunit)
- KIF13B (kinesin family member 13B)
- KRT86 (keratin 86)
- LAMB2 (laminin subunit beta 2)
- LIN7B (lin-7 cell polarity scaffold B)
- LOC390998
- LY6D (lymphocyte antigen 6 family member D)
- MAGEF1 (MAGE family member F1)
- MAN2C1 (mannosidase alpha class 2C member 1)
- MANBA (mannosidase beta)
- MAPK3 (mitogen-activated protein kinase 3)
- MCC (MCC regulator of Wnt signaling pathway)
- MOGS (mannosyl-oligosaccharide glucosidase)
- MOSPD3 (motile sperm domain containing 3)
- MRNIP (MRN complex interacting protein)
- MX1 (MX dynamin like GTPase 1)
- MXD3 (MAX dimerization protein 3)
- NHERF1 (NHERF family PDZ scaffold protein 1)
- NOD1 (nucleotide binding oligomerization domain containing 1)
- NOTCH1 (notch receptor 1)
- NR1H2 (nuclear receptor subfamily 1 group H member 2)
- NSUN6 (NOP2/Sun RNA methyltransferase 6)
- OPLAH (5-oxoprolinase, ATP-hydrolysing)
- PID1 (phosphotyrosine interaction domain containing 1)
- POLA1 (DNA polymerase alpha 1, catalytic subunit)
- POM121 (POM121 transmembrane nucleoporin)
- PORCN (porcupine O-acyltransferase)
- PRSS53 (serine protease 53)
- PRSS8 (serine protease 8)
- PTPRM (protein tyrosine phosphatase receptor type M)
- PTPRS (protein tyrosine phosphatase receptor type S)
- RIN1 (Ras and Rab interactor 1)
- RNF122 (ring finger protein 122)
- RTL10 (retrotransposon Gag like 10)
- RUSC2 (RUN and SH3 domain containing 2)
- SCGB2A2 (secretoglobin family 2A member 2)
- SCUBE3 (signal peptide, CUB domain and EGF like domain containing 3)
- SEC14L2 (SEC14 like lipid binding 2)
- SIRT2 (sirtuin 2)
- SLC35C1 (solute carrier family 35 member C1)
- SLC5A2 (solute carrier family 5 member 2)
- STARD3 (StAR related lipid transfer domain containing 3)
- STBD1 (starch binding domain 1)
- STK16 (serine/threonine kinase 16)
- STON1 (stonin 1)
- SYT17 (synaptotagmin 17)
- TENM1 (teneurin transmembrane protein 1)
- TGFBI (transforming growth factor beta induced)
- TMEM121 (transmembrane protein 121)
- TNFRSF8 (TNF receptor superfamily member 8)
- TRMU (tRNA mitochondrial 2-thiouridylase)
- TSC22D4 (TSC22 domain family member 4)
- TSPAN1 (tetraspanin 1)
- USP19 (ubiquitin specific peptidase 19)
- VEZT (vezatin, adherens junctions transmembrane protein)
- WDCP (WD repeat and coiled coil containing)
- WNT7A (Wnt family member 7A)
- XPNPEP3 (X-prolyl aminopeptidase 3)
- ZNF816 (zinc finger protein 816)
